CPC006 THP1 6H-curcubitacin i-10.0
Homo sapiens, Enrichr library LINCS L1000 Chem Pert

Set type: genes differentially expressed after treatment with a drug or compound
Resource: https://clue.io/

Up-regulated or higher (132):
- AASS (aminoadipate-semialdehyde synthase)
- ABR (ABR activator of RhoGEF and GTPase)
- ACD (ACD shelterin complex subunit and telomerase recruitment factor)
- ACTG1 (actin gamma 1)
- ADCY2 (adenylate cyclase 2)
- ADCYAP1 (adenylate cyclase activating polypeptide 1)
- ADSL (adenylosuccinate lyase)
- ALOX5AP (arachidonate 5-lipoxygenase activating protein)
- AMACR (alpha-methylacyl-CoA racemase)
- ANGEL2 (angel homolog 2)
- ANKRA2 (ankyrin repeat family A member 2)
- ANP32A (acidic nuclear phosphoprotein 32 family member A)
- APOE (apolipoprotein E)
- ARIH1 (ariadne RBR E3 ubiquitin protein ligase 1)
- ARPC2 (actin related protein 2/3 complex subunit 2)
- ART1 (ADP-ribosyltransferase 1)
- ASRGL1 (asparaginase and isoaspartyl peptidase 1)
- ATP6V0A1 (ATPase H+ transporting V0 subunit a1)
- ATP6V1C1 (ATPase H+ transporting V1 subunit C1)
- BABAM2 (BRISC and BRCA1 A complex member 2)
- BAP1 (BRCA1 associated deubiquitinase 1)
- BHLHE40 (basic helix-loop-helix family member e40)
- BTF3P11 (basic transcription factor 3 pseudogene 11)
- C11ORF48
- C2CD5 (C2 calcium dependent domain containing 5)
- CACNG5 (calcium voltage-gated channel auxiliary subunit gamma 5)
- CAP1 (cyclase associated actin cytoskeleton regulatory protein 1)
- CAPN10 (calpain 10)
- CAPRIN1 (cell cycle associated protein 1)
- CASP1 (caspase 1)
- CCDC25 (coiled-coil domain containing 25)
- CCL25 (C-C motif chemokine ligand 25)
- CCND2 (cyclin D2)
- CCR9 (C-C motif chemokine receptor 9)
- CD33 (CD33 molecule)
- CDH3 (cadherin 3)
- CDHR1 (cadherin related family member 1)
- CDKN3 (cyclin dependent kinase inhibitor 3)
- CDV3 (CDV3 homolog)
- CEP76 (centrosomal protein 76)
- CFH (complement factor H)
- CGREF1 (cell growth regulator with EF-hand domain 1)
- CHMP1B (charged multivesicular body protein 1B)
- CLEC4A (C-type lectin domain family 4 member A)
- CNTNAP2 (contactin associated protein 2)
- CPD (carboxypeptidase D)
- CT62 (cancer/testis associated 62)
- DCAF10 (DDB1 and CUL4 associated factor 10)
- DENR (density regulated re-initiation and release factor)
- DICER1 (dicer 1, ribonuclease III)
- DMWD (DM1 locus, WD repeat containing)
- DNAH9 (dynein axonemal heavy chain 9)
- DPYSL3 (dihydropyrimidinase like 3)
- EDEM3 (ER degradation enhancing alpha-mannosidase like protein 3)
- EHD1 (EH domain containing 1)
- EI24 (EI24 autophagy associated transmembrane protein)
- EMC7 (ER membrane protein complex subunit 7)
- EPHA3 (EPH receptor A3)
- EPOR (erythropoietin receptor)
- ERG (ETS transcription factor ERG)
- ERLIN1 (ER lipid raft associated 1)
- FAM149B1 (family with sequence similarity 149 member B1)
- FBXL12 (F-box and leucine rich repeat protein 12)
- FBXL6 (F-box and leucine rich repeat protein 6)
- FBXO9 (F-box protein 9)
- FOSL2 (FOS like 2, AP-1 transcription factor subunit)
- FOXC2 (forkhead box C2)
- GAA (alpha glucosidase)
- GFI1 (growth factor independent 1 transcriptional repressor)
- GLI2 (GLI family zinc finger 2)
- GRID2 (glutamate ionotropic receptor delta type subunit 2)
- GSTA3 (glutathione S-transferase alpha 3)
- GTF2H3 (general transcription factor IIH subunit 3)
- GYS1 (glycogen synthase 1)
- HAUS5 (HAUS augmin like complex subunit 5)
- HDC (histidine decarboxylase)
- HDGFL3 (HDGF like 3)
- HGD (homogentisate 1,2-dioxygenase)
- HIGD1B (HIG1 hypoxia inducible domain family member 1B)
- HMBS (hydroxymethylbilane synthase)
- HNF4G (hepatocyte nuclear factor 4 gamma)
- HOMER2 (homer scaffold protein 2)
- HRC (histidine rich calcium binding protein)
- HSP90B1 (heat shock protein 90 beta family member 1)
- HSPH1 (heat shock protein family H (Hsp110) member 1)
- IFT74 (intraflagellar transport 74)
- IGHM (immunoglobulin heavy constant mu)
- ITGA4 (integrin subunit alpha 4)
- ITGB5 (integrin subunit beta 5)
- JAG2 (jagged canonical Notch ligand 2)
- KIF5C (kinesin family member 5C)
- KRT5 (keratin 5)
- KXD1 (KxDL motif containing 1)
- LSM14A (LSM14A mRNA processing body assembly factor)
- MACIR (macrophage immunometabolism regulator)
- MAPK1IP1L (mitogen-activated protein kinase 1 interacting protein 1 like)
- MPC2 (mitochondrial pyruvate carrier 2)
- MRPS16 (mitochondrial ribosomal protein S16)
- NFATC4 (nuclear factor of activated T cells 4)
- NPHS2 (NPHS2 stomatin family member, podocin)
- NTRK2 (neurotrophic receptor tyrosine kinase 2)
- ODR4 (odr-4 GPCR localization factor homolog)
- OGFRL1 (opioid growth factor receptor like 1)
- P4HA2 (prolyl 4-hydroxylase subunit alpha 2)
- PAX8 (paired box 8)
- PHGDH (phosphoglycerate dehydrogenase)
- PKP3 (plakophilin 3)
- PPM1H (protein phosphatase, Mg2+/Mn2+ dependent 1H)
- PTK2B (protein tyrosine kinase 2 beta)
- PUDP (pseudouridine 5'-phosphatase)
- RABL6 (RAB, member RAS oncogene family like 6)
- REG1CP (regenerating family member 1 gamma, pseudogene)
- RELB (RELB proto-oncogene, NF-kB subunit)
- RFC2 (replication factor C subunit 2)
- SIGLEC8 (sialic acid binding Ig like lectin 8)
- SLC25A13 (solute carrier family 25 member 13)
- SMC1A (structural maintenance of chromosomes 1A)
- SORBS3 (sorbin and SH3 domain containing 3)
- SPICE1 (spindle and centriole associated protein 1)
- SYNGR3 (synaptogyrin 3)
- TAF1A (TATA-box binding protein associated factor, RNA polymerase I subunit A)
- TAFAZZIN (tafazzin, phospholipid-lysophospholipid transacylase)
- TANK (TRAF family member associated NFKB activator)
- TCERG1 (transcription elongation regulator 1)
- TJAP1 (tight junction associated protein 1)
- TLCD3A (TLC domain containing 3A)
- TP53 (tumor protein p53)
- TRIM13 (tripartite motif containing 13)
- UBQLN2 (ubiquilin 2)
- ZNF451 (zinc finger protein 451)
- ZNRF4 (zinc and ring finger 4)
- ZRSR2 (zinc finger CCCH-type, RNA binding motif and serine/arginine rich 2)

Down-regulated or lower (100):
- ABHD2 (abhydrolase domain containing 2, acylglycerol lipase)
- ACAA1 (acetyl-CoA acyltransferase 1)
- ACRV1 (acrosomal vesicle protein 1)
- ADK (adenosine kinase)
- APOC2 (apolipoprotein C2)
- ARL1 (ARF like GTPase 1)
- ARL6IP4 (ARF like GTPase 6 interacting protein 4)
- ATP2A3 (ATPase sarcoplasmic/endoplasmic reticulum Ca2+ transporting 3)
- ATP5MG (ATP synthase membrane subunit g)
- ATP6V1D (ATPase H+ transporting V1 subunit D)
- B4GALT4 (beta-1,4-galactosyltransferase 4)
- BBLN (bublin coiled coil protein)
- BLTP2 (bridge-like lipid transfer protein family member 2)
- BMAL1 (basic helix-loop-helix ARNT like 1)
- CADM3 (cell adhesion molecule 3)
- CALD1 (caldesmon 1)
- CAMK2A (calcium/calmodulin dependent protein kinase II alpha)
- CAPN2 (calpain 2)
- CASP6 (caspase 6)
- CAST (calpastatin)
- CBS (cystathionine beta-synthase)
- CD27 (CD27 molecule)
- CD320 (CD320 molecule)
- CDC7 (cell division cycle 7)
- CDK17 (cyclin dependent kinase 17)
- CEP135 (centrosomal protein 135)
- CEP57 (centrosomal protein 57)
- CLCNKB (chloride voltage-gated channel Kb)
- CLINT1 (clathrin interactor 1)
- COBLL1 (cordon-bleu WH2 repeat protein like 1)
- CPNE6 (copine 6)
- CPOX (coproporphyrinogen oxidase)
- CRB1 (crumbs cell polarity complex component 1)
- CRK (CRK proto-oncogene, adaptor protein)
- CTTN (cortactin)
- CYP1A1 (cytochrome P450 family 1 subfamily A member 1)
- CYP21A2 (cytochrome P450 family 21 subfamily A member 2)
- DCAF8 (DDB1 and CUL4 associated factor 8)
- DDX18 (DEAD-box helicase 18)
- DLX5 (distal-less homeobox 5)
- DNAJB1 (DnaJ heat shock protein family (Hsp40) member B1)
- DPP6 (dipeptidyl peptidase like 6)
- DRP2 (dystrophin related protein 2)
- DUSP7 (dual specificity phosphatase 7)
- EFCAB14 (EF-hand calcium binding domain 14)
- EFHC1 (EF-hand domain containing 1)
- EPB41L2 (erythrocyte membrane protein band 4.1 like 2)
- EPHX2 (epoxide hydrolase 2)
- EPO (erythropoietin)
- ERP44 (endoplasmic reticulum protein 44)
- ETF1 (eukaryotic translation termination factor 1)
- ETV6 (ETS variant transcription factor 6)
- EXOSC4 (exosome component 4)
- EXTL3 (exostosin like glycosyltransferase 3)
- F2R (coagulation factor II thrombin receptor)
- FDFT1 (farnesyl-diphosphate farnesyltransferase 1)
- FEV (FEV transcription factor, ETS family member)
- FLJ11292
- FTCD (formimidoyltransferase cyclodeaminase)
- FUBP3 (far upstream element binding protein 3)
- GABPB1 (GA binding protein transcription factor subunit beta 1)
- GABRE (gamma-aminobutyric acid type A receptor subunit epsilon)
- GCNT3 (glucosaminyl (N-acetyl) transferase 3, mucin type)
- GNAS (GNAS complex locus)
- GRAMD4 (GRAM domain containing 4)
- GRIA3 (glutamate ionotropic receptor AMPA type subunit 3)
- GRM2 (glutamate metabotropic receptor 2)
- GYG2 (glycogenin 2)
- HGFAC (HGF activator)
- ICAM3 (intercellular adhesion molecule 3)
- IDH2 (isocitrate dehydrogenase (NADP(+)) 2)
- IER3 (immediate early response 3)
- IFNA2 (interferon alpha 2)
- KCND3 (potassium voltage-gated channel subfamily D member 3)
- LEPR (leptin receptor)
- MRPL19 (mitochondrial ribosomal protein L19)
- NIPSNAP2 (nipsnap homolog 2)
- NOTCH1 (notch receptor 1)
- NPM1 (nucleophosmin 1)
- NR2E3 (nuclear receptor subfamily 2 group E member 3)
- NRAS (NRAS proto-oncogene, GTPase)
- PAICS (phosphoribosylaminoimidazole carboxylase and phosphoribosylaminoimidazolesuccinocarboxamide synthase)
- PLSCR1 (phospholipid scramblase 1)
- PRKACA (protein kinase cAMP-activated catalytic subunit alpha)
- RPL39L (ribosomal protein L39 like)
- RXYLT1 (ribitol xylosyltransferase 1)
- SCRN1 (secernin 1)
- SESN1 (sestrin 1)
- SHLD2 (shieldin complex subunit 2)
- SMARCC1 (SWI/SNF related BAF chromatin remodeling complex subunit C1)
- SMNDC1 (survival motor neuron domain containing 1)
- TIMM9 (translocase of inner mitochondrial membrane 9)
- TLR4 (toll like receptor 4)
- TNIP1 (TNFAIP3 interacting protein 1)
- TRMT13 (tRNA methyltransferase 13)
- TSPAN4 (tetraspanin 4)
- VIPAS39 (VPS33B interacting protein, apical-basolateral polarity regulator, spe-39 homolog)
- ZMYM2 (zinc finger MYM-type containing 2)
- ZNF443 (zinc finger protein 443)
- ZNF451 (zinc finger protein 451)
